Nr2f2 (DataSet_11_095)
Mus musculus, KnockTF

Method: differential expression after knockdown or knockout of a transcription factor or cofactor; direction is not given

Most changed genes, in the source's order (200):
Nxph2, Oas3, Cyp2c65, Sectm1a, E230025N22Rik, Cyp26a1, Tasl2, Zfp616, Cga, Saa3, Msln, Chrm3, Krtap22-2, 6330415B21Rik, Mzf1, Hpca, Wfdc18, Gje1, Nrn1l, Myf6, 4930584F24Rik, Crx, Prdm14, Abcb11, Serpina3a,
Dpt, Epyc, Tnn, Kcnj12, Nkx3-2, 4933440J02Rik, Gp9, Clrn3, Or52a5, Fam222a, Cbr2, Krtap19-5, Gzme, Frat1, Gpr152, Cel, Rcvrn, Serpinb1b, Slc16a11, Lhb, 4930483O08Rik, Slpi, 4930429D17Rik, 2310034O05Rik, Lipc,
Ctsj, Hmgb4, Gm5089, Rnf186, Lipf, Jak3, Or11h4, Mrgpra3, Gtsf1l, Or5g26, Cyp4x1, Iqcf4, Avpr1a, Obp1a, Kcne3, Gzmd, F9, Or10j5, Npy2r, Kcnh8, Obox3, Ksr2, Vip, Trim54, Flt3,
Rgs1, S100g, Glra2, Ppp1r27, Tmem212, Slc26a10, Psg16, Klra19, C1qtnf3, Guca2b, Pvalb, Cpne9, Prss46, Gm20754, Ajap1, Gzmn, Clec2i, Sim2, Gm15850, Ugt2a3, Il12rb1, Lipn, 4930509J09Rik, 2810404M03Rik, Inhbe,
Fgf8, Lcn5, Musk, Pldi, Vmn1r13, 2310016D03Rik, Slc6a15, Degs2, B3gat2, Vmn1r40, Adam7, Astl, Shank1, Ephx1, Lpar3, Nupr1, 2310005E17Rik, Col9a1, Retnla, Ces2a, Cd209a, Dsg1a, Cts7, Or52e15, Adam21,
Cxcr2, Glycam1, Fat2, Cacna1f, Fpr-rs4, Krtap13-21, Lrrc36, Bhlha9, Thy1, Gdf2, Cd300lb, Plac8l1, Mapk15, Defb7, Nhlh1, Ly6d, Gdnf, Sptbn4, Barx2, Trim42, Htr3b, 4930552N02Rik, E230016K23Rik, Gas2l2, Trh,
4930474H20Rik, Prtn3, Mgarp, Nkx6-3, 4930440C22Rik, Lcn3, Ptpn22, Nlrp14, Bpifa1, Gm4871, Prl7d1, Tnfsf8, Entpd8, Saxo4, Capn8, Fscn2, Chrna2, Vmn1r43, P2rx5, Cd79b, Krtap4-7, Rab25, Hdc, Agt, Cyp11b2,
Cd7, Adprhl1, Tektl1, C1ql2, Snph, Defb41, Moxd2, Fcnb, Slc22a2, Tchhl1, Mc2r, Dspp, Rnf183, A530053G22Rik, Mgat4c, Lhfpl5, Lyve1, Rnase10, Snx20, Klrc3, Jakmip3, Celf3, Dhrs2, Wnt10a, Nefm
